Organism: Homo sapiens
Source: Enrichr library LINCS L1000 Chem Pert
Set type: genes differentially expressed after treatment with a drug or compound
Resource: https://clue.io/

Up-regulated or higher (27):
- ABI2 (abl interactor 2)
- ADCY9 (adenylate cyclase 9)
- AGK (acylglycerol kinase)
- ATP2C1 (ATPase secretory pathway Ca2+ transporting 1)
- CEP290 (centrosomal protein 290)
- CTRL (chymotrypsin like)
- DPY19L2P2 (DPY19L2 pseudogene 2)
- DTNA (dystrobrevin alpha)
- GALR2 (galanin receptor 2)
- GPD2 (glycerol-3-phosphate dehydrogenase 2)
- HAVCR1 (hepatitis A virus cellular receptor 1)
- IGFBP6 (insulin like growth factor binding protein 6)
- ITGB5 (integrin subunit beta 5)
- ITIH4 (inter-alpha-trypsin inhibitor heavy chain 4)
- LARP1 (La ribonucleoprotein 1, translational regulator)
- LMX1B (LIM homeobox transcription factor 1 beta)
- MVB12B (multivesicular body subunit 12B)
- NR4A3 (nuclear receptor subfamily 4 group A member 3)
- PLSCR2 (phospholipid scramblase 2)
- RAD50 (RAD50 double strand break repair protein)
- RNASEH2A (ribonuclease H2 subunit A)
- SERPINB3 (serpin family B member 3)
- SQLE (squalene epoxidase)
- SYTL2 (synaptotagmin like 2)
- UTP25 (UTP25 small subunit processome component)
- ZNF821 (zinc finger protein 821)
- ZNF83 (zinc finger protein 83)

Down-regulated or lower (71):
- CD7 (CD7 molecule)
- GNG5 (G protein subunit gamma 5)
- IGFALS (insulin like growth factor binding protein acid labile subunit)
- EID1 (EP300 interacting inhibitor of differentiation 1)
- PAGR1 (PAXIP1 associated glutamate rich protein 1)
- RAI14 (retinoic acid induced 14)
- CLN3 (CLN3 lysosomal/endosomal transmembrane protein, battenin)
- CILP (cartilage intermediate layer protein)
- PDE4DIP (phosphodiesterase 4D interacting protein)
- PRKAR1B (protein kinase cAMP-dependent type I regulatory subunit beta)
- TPD52L2 (TPD52 like 2)
- CLPP (caseinolytic mitochondrial matrix peptidase proteolytic subunit)
- WNT7A (Wnt family member 7A)
- DICER1 (dicer 1, ribonuclease III)
- PRKAR1A (protein kinase cAMP-dependent type I regulatory subunit alpha)
- RFC2 (replication factor C subunit 2)
- BBS7 (Bardet-Biedl syndrome 7)
- RNF19A (ring finger protein 19A, RBR E3 ubiquitin protein ligase)
- RRN3 (RNA polymerase I transcription factor RRN3)
- H2AC11 (H2A clustered histone 11)
- EMX1 (empty spiracles homeobox 1)
- RADX (RPA1 related single stranded DNA binding protein, X-linked)
- ASRGL1 (asparaginase and isoaspartyl peptidase 1)
- COBLL1 (cordon-bleu WH2 repeat protein like 1)
- BTD (biotinidase)
- DCAF6 (DDB1 and CUL4 associated factor 6)
- SNX6 (sorting nexin 6)
- EHMT1 (euchromatic histone lysine methyltransferase 1)
- ASAH1 (N-acylsphingosine amidohydrolase 1)
- TBP (TATA-box binding protein)
- HDC (histidine decarboxylase)
- TMCO1 (transmembrane and coiled-coil domains 1)
- ATP6V0E2 (ATPase H+ transporting V0 subunit e2)
- STAT5B (signal transducer and activator of transcription 5B)
- ATP9A (ATPase phospholipid transporting 9A)
- CCKBR (cholecystokinin B receptor)
- AOAH (acyloxyacyl hydrolase)
- USP6NL (USP6 N-terminal like)
- IGF2R (insulin like growth factor 2 receptor)
- COL11A2 (collagen type XI alpha 2 chain)
- CAND1 (cullin associated and neddylation dissociated 1)
- B4GALT1 (beta-1,4-galactosyltransferase 1)
- ATXN7L1 (ataxin 7 like 1)
- WSB2 (WD repeat and SOCS box containing 2)
- ASGR2 (asialoglycoprotein receptor 2)
- IL15 (interleukin 15)
- C6orf62 (chromosome 6 open reading frame 62)
- ARTN (artemin)
- SLC2A6 (solute carrier family 2 member 6)
- FRZB (frizzled related protein)
- HAGH (hydroxyacylglutathione hydrolase)
- ALDOAP2 (ALDOA pseudogene 2)
- OPLAH (5-oxoprolinase, ATP-hydrolysing)
- AP3S2 (adaptor related protein complex 3 subunit sigma 2)
- FAM135A (family with sequence similarity 135 member A)
- DNM1 (dynamin 1)
- TBXA2R (thromboxane A2 receptor)
- CD55 (CD55 molecule (Cromer blood group))
- CCDC25 (coiled-coil domain containing 25)
- CACNA1I (calcium voltage-gated channel subunit alpha1 I)
- THRA (thyroid hormone receptor alpha)
- CCL5 (C-C motif chemokine ligand 5)
- VPS28 (VPS28 subunit of ESCRT-I)
- EVL (Enah/Vasp-like)
- ZNF287 (zinc finger protein 287)
- NCK2 (NCK adaptor protein 2)
- CSTF2T (cleavage stimulation factor subunit 2 tau variant)
- CNPY2 (canopy FGF signaling regulator 2)
- STUB1 (STIP1 homology and U-box containing protein 1)
- ASB4 (ankyrin repeat and SOCS box containing 4)
- PHC1 (polyhomeotic homolog 1)

Gene set: CPC018 PHH 24H-pd 98059-10.0
